Organism: Homo sapiens
Source: Enrichr library L1000 Kinase and GPCR Perturbations
Set type: genes differentially expressed after knockdown, knockout, mutation or overexpression of the named gene
Resource: https://clue.io/

Up-regulated or higher (300):
SNORA21, CARD9, FNDC11, MAPK8IP3, CDKN2D, AIPL1, DOCK3, KCNJ14, TNP1, CHRNA3, CCDC106, JMJD7, ALX3, PHF14, FBRS, LY6G6E, BTBD7, HOXA7, ADGRF1, TTC9, RFX3, MRPL41, MAEA, OR2B2, CERNA1,
KCMF1, ACTG1, NIPAL3, DENND1C, XIST, SLC34A1, LRP2BP, NOVA2, LRRC1, ACVRL1, NUDT13, PDCD2, HNRNPA2B1, LCMT2, RNF32, FBXO42, ZZEF1, SNAPC5, ING3, ARID4B, CADM4, IL3, ATOSB, ZNF609, DIAPH2-AS1,
SYNGR4, ITGAX, IKZF1, CAMK2B, LOC51145, OR2H1, VWA7, NR5A1, HBB, CEP63, JHY, SAGE1, OGFR, HAPLN2, MKRN3, SMG6, TNXB, FLJ13224, DOK2, SLC4A2, NRG2, CUL3, INTS3, ZBTB25, ADRA1A,
DLX4, CATSPERZ, TNFSF14, ST3GAL2, CACNA1G, TRD, RAB33B, RPL10, ADAMTSL4, MAPRE3, CCDC177, DRC3, LYPLA2P1, DTNB, CLN8, SH3BP2, AURKAIP1, POLR2I, SLC11A2, TBP, TRPC2, OR2F1, GNG13, CEP135, PDE12,
SCAI, ZNF770, IBA57, S100G, PCYT1B, TP53TG5, UBXN1, RGS12, SOX14, NOL12, PITPNA, FNDC8, LOC100507164, PTTG2, MRPL20, H4C7, CTIF, TNIP3, VHL, EIF4G3, NBR2, CD22, CD180, VPS53, ACADSB,
PCNX2, CHRND, CACNA1I, PIWIL1, DNAJC16, CDH7, PCGF3, AAK1, GPR75, RPL13A, LOC282997, AGTR2, POLL, TBC1D15, SLC25A42, KCNK13, KIF25-AS1, NUP214, MMP27, SNTG2, UCN, PSPN, URB1, GFRA2, MAGIX,
BPESC1, TRPC3, MTMR10, PIAS1, PRO2964, LOC100505870, ZNF613, LRTM1, GFOD3P, MOS, ZBTB48, SCAND2P, RFPL3S, ZNF132, MYO15A, STRN4, CPS1-IT1, SRD5A3, MYH15, PCBP3, TRPV4, MAGEC3, LOC729164, HLA-DRB4, DNAH9,
HR44, PRMT8, KCNB2, CNGA3, SCAF8, EXTL1, CHRNA6, KCNK12, IFT54, LOC100130354, PCGF1, CNTN6, GP6, OXCT2, PPP4R2, FBXL18, RPS16, PYGO1, RAB40A, RCVRN, PCDHA10, BAZ2A, ADGB, ASIC3, BCL2L10,
ONECUT1, LOC646934, EML3, NOL10, PVT1, COG2, LOC79999, MFNG, MSI1, XPNPEP1, SLC24A2, FSCN2, ENOX1, MAU2, ADORA1, FRS3, LILRA1, ADAM30, RARS2, CEP41, FRMD4B, CNGA1, MBL1P, SLC25A21, BRAF,
P2RX3, CHRNB4, FN3K, DUOX1, KCNAB3, CTNNBIP1, NUP54, CFAP46, ATPAF2, CEND1, DNAI1, RPL23, FFAR3, APBB1, MAPK10, H4C2, LILRB1, RASGRP2, TP73, GRM8, TLX2, PKN1, MVB12B, H2AP, BEND5,
ZNF3, CTC1, MYO3A, SNX13, RPS28, SIGLEC9, MSTN, FGR, NPPC, H2BC17, ECEL1, CAMKMT, GNRHR, LAMB4, ATP1A3, TM9SF3, NCR3, CTAGE11P, RPS6, ANKMY1, NOP14-AS1, PRR14L, GRK4, KLHL35, FAM224A,
CROCC, CCDC57, GPR132, LOC100127886, TNFRSF25, IL36A, BBIP1, HCG9, KAZN, RPL31, MAPK4, CAMSAP1, CLCN4, OR1A1, GMEB1, LILRB2, VENTXP1, CST8, PPP6R2, RS1, ANP32CP, B3GAT3, CRHR1, EEF1B2, CLUL1

Down-regulated or lower (300):
IL19 HRH4 PTPRJ BMP10 VN1R1 BPNT1 KCNH6 ADAMTS6 ADAM20 TP63 TRIB3 KRT76 PDK2 RPN1 SLCO1A2 P2RX2 DLGAP2 TESK1 OCM2 CYB561 TTC38 RPL3L HTR4 KRT38 PCDHGA11
SPMAP2 LRAT COLEC10 ZIC4 ANGEL1 TMLHE ECH1 CROCCP3 KIFBP PTH H1-5 LOC730227 OXA1L OR2W1 RAX TCL6 KIAA0509 FAM153A SYCP1 ADAMTS7 VCPIP1 CLDN14 SIGLEC5 MT1X TNPO2
GUCY2C RBBP4 ABCC9 LIMD1 GUCA1B ZNF142 MYOG PCDHA3 PSG1 ZNF484 TAAR2 CACNA1S TCP10L3 RIMS2 ZNF471 PAX4 AKIRIN2-AS1 ULK4 ADCY2 FLJ20712 TAS2R13 FASTK CEP97 GTPBP1 ULBP1
ETV3 RPL7 GRIP2 RSU1 OR12D2 SGK2 OR7E87P RRP1B SOX15 PLEK2 HTR6 ZNF221 C13ORF41 PRDM9 MAML3 SH3PXD2A USP49 KRT35 A4GNT KIAA0087 MTMR8 UBE2D4 GPR31 NCBP1 SRCAP
PRY CHRNE MINAR1 CACNA2D1 SLC30A3 SMIM2 PPARA ABCG5 USP22 OSBPL7 LONRF3 SYT12 CCZ1 ARPP19 IKZF2 CDH12 MC2R MCM3AP RAVER2 ZNF480 CEP162 BTN2A3P ATAD5 ZNF550 HHLA1
MT4 CADPS MTAP CYP11B1 BCO1 EIF3F PML BAIAP2L2 RPS4Y1 ZNF460 OR1D2 GAN ZFP64 RBM19 CREG1 LYZL6 SCGB1D1 GPR85 LRRC37BP1 IFNA4 LOC100130331 SNX29P2 AP4E1 NAA50 FIS1
ZNF154 FBXW10B TP53I11 GPR32 RBMY2FP USH1C AGRP SIGLEC6 ART1 FBXO22 PPP1R3A IFNA16 GLI2 AVPR1A TCP10L STRN LRRC41 POU6F1 MINDY2 DNASE2B IL1RAPL2 HCFC1 REG1CP NUDT7 GAS8-AS1
MAGEB4 SEPTIN11 KCNJ5 NEU3 ACTN3 PSG11 DMC1 ATG10 C3orf36 KRT84 L3MBTL1 ZNF507 EFNB1 UGP2 MT2A HPSE2 DENND6B TRDN IFNA5 KRTAP2-4 PARVA NPY2R HFE OR3A3 RPS3A
APOL5 IFNA14 AMELY JAK3 PHLDB1 SLC25A30 NPVF SLC30A5 PCDHGB6 RAD21L1 ATF7 HAP1 OGG1 GPATCH4 PAPPA2 GARNL3 IFNA10 RASSF8 DCAF17 OR7C2 POLG GOLGA8G HNF1A ARHGEF38 DGKE
SLC28A2 TBC1D29P ZNF236 ERCC4 PRO2012 POU4F2 DIPK2B PCDHB8 HLCS ERN2 BMP1 HNF4G DKFZP434A062 ID2B YWHAH-AS1 DDR1-DT KCNK10 POLR1F DMWD SPR BTRC H3C11 IFNA7 KCNQ3 CNTN5
E2F4 TAF7L TEX13A NPHP1 STAMBPL1 OR2S2 ZNF287 SLC9A3 CHRNB3 MRTFA IFNA21 RNF40 MPL INHBC RGS6 KLF15 INO80D USH2A NR6A1 MASP1 MYOZ3 IDI2-AS1 WRNIP1 FAM66D FASTKD2
ZNF197 RAD54L2 PPIC TPT1P8 OR6A2 FSHR OR2C1 LINC00574 DGCR5 DNAJA4 HSD17B3 CCDC9 RTCA MECOM IL9R ATP1B4 POLDIP3 ZNF205-AS1 GLP1R OR7E24 LRFN3 PPEF2 SPAM1 DOCK6 ADAMTS12

Gene set: NR2F1 knockdown 96h MCF7
